Organism: Homo sapiens
Source: Enrichr library RummaGEO DrugPerturbations 2025
Set type: genes differentially expressed after treatment with a drug or compound
Resource: https://rummageo.com/

Up-regulated or higher (683):
SLC17A7, TIMP3, GRB2, DNASE1L1, HACE1, EPG5, TMEM38A, NIM1K, SLC46A3, SEMA3F, RAB39A, SLC25A42, CYP1A1, CACNG7, SNIP1, PGM2L1, SORL1, TMCC2, CHRM4, SPARC, PGPEP1, P2RX7, DCUN1D3, HEATR5A, ASMTL,
ARRB2, TMEM63C, RND2, ANKRD34A, JMY, WDR44, STC1, SYTL3, BRINP2, PPM1H, ZMYND10, TM7SF2, TTR, CXADR, MYO1D, UBE2E2, PCDHA3, EDEM2, LINGO1, EDEM3, SLC37A4, NMNAT2, B3GAT3, CYP2U1, SFTPA2,
UCP2, AGTPBP1, NPRL3, HES2, FBLN5, MAPK8IP2, LMCD1, SLC17A5, ZDHHC21, OSBPL6, FDXR, WBP2, ARC, H1-2, MUCL3, SLC8A2, SPTSSB, WDR19, ACCSL, MICA, ABLIM2, ACOT7, RHBDD2, IL17RD, PI4K2A,
POTEI, SLC8B1, MSANTD4, CHST7, INSIG2, SYP, SNPH, IPO13, MRO, POLR2L, FAM3C, GMPR, CDKN2B, RAET1G, NR4A3, DNAAF3, CTSB, PARM1, TMEM67, TMEM255B, RNF187, PLA2G12A, ERMP1, STARD3, SLITRK4,
DDAH2, SH3PXD2B, PDK4, RABGAP1L, GNG4, DAGLB, PLEKHA1, PEX16, TIGD3, FAM167A, ST6GALNAC4, DACT3, TRNP1, UNC5D, CRISPLD2, NPY1R, METAP2, PCDH1, MMP13, WNT9A, TLCD4, CYSTM1, NIPAL1, PIK3AP1, SLC25A39,
PRAF2, TIRAP, FAM89B, FSCN1, GLCE, BMERB1, SELENOP, ITGA7, C12orf76, TENT5C, SNAP25, GALNT10, PBXIP1, SLC4A8, REEP2, DOCK4, AKAP12, HTRA1, CEMIP2, AQP3, AAMDC, LGI3, FTL, PFKM, MAP2K3,
GFPT2, ALDH3B2, ZFAND5, CADM3, DUSP12, ZKSCAN5, SAMD5, EPHB3, VDAC2, ABCA3, WDR83, SAMD14, TPSG1, TOR1AIP2, KLF4, SRXN1, PYGB, EHD4, RALGPS2, GSTA4, MYEF2, MAP1LC3A, BSDC1, GABRB1, NRCAM,
CHRFAM7A, TSPAN9, ACSF2, ABCD2, KIAA0040, TTLL11, JRKL, FHIP1A, TMEM86A, RHOB, H1-10, DUSP5, RAX2, CCDC160, TMEM45A, DENND4A, DRC12, ANKH, GPR88, PLS1, SLC45A1, PLEKHH3, EGFL7, TNFRSF21, SOD2,
PRDX1, ALAS1, PCK1, TPBGL, ADRB2, SPRING1, RIC1, SLC27A1, MAOA, EVI5, CYFIP2, SLC41A2, ALAD, SUN1, FBXO33, LGMN, TCEAL5, EHD3, KIF5C, ZBTB48, CTNS, MLLT3, EXT2, SEC22B, CCND3,
SLC23A1, TTC19, IER5, MXD1, THEM6, TCTA, SEPTIN4, PPP2R2C, ADRA1B, NOMO1, CHST11, LTA4H, TMEM92, VPS8, MICU1, FLRT3, SELL, REPS2, CEBPB, CADM4, THSD1, KHDRBS3, MYO5B, TMEM59L, ATPAF2,
WDR7, FAM76A, DENND6B, RND1, MAFK, ITGA1, PCMTD2, ROGDI, TGFBR2, ASPHD2, PTGES, HECA, RGS9BP, TSPAN33, ATP1B1, CYP39A1, TMEM205, SELENBP1, ENDOD1, GPR155, PLCXD2, CHST1, FANK1, P4HA2, RELCH,
C19orf81, OAZ2, TOP6BL, CSRNP1, RSPH4A, HSD17B8, ABAT, STOML1, GPX3, SLC30A1, PLAAT3, ETNK2, INPP4A, PDGFRL, ARRDC4, F11R, MIF4GD, MAPK8IP1, HTR1D, SUSD4, PLA2G15, PLCD1, KIF20B, OSTF1, UBR2,
SORBS1, ABCG1, MAX, ERN1, FTH1, ALDH4A1, ELAPOR2, CRIP2, IFT70A, PPM1J, RORA, EEFSEC, UBL3, ANO10, STMN4, SLC11A2, ASRGL1, SLC44A3, GID4, VSIR, BPHL, STX11, TTC13, IGFL1, MICB,
WIPI2, SND1, SMARCD3, KATNB1, SESN3, TSPAN13, SLAIN1, SKAP2, EBI3, ACSS2, IGFBP2, CCPG1, DIRAS1, PINK1, PPP2R5B, FOXO6, SLU7, NQO1, MYO1F, SLC22A17, PDE9A, BBOF1, FLT1, NIPAL3, EIF4E3,
ZNF211, BTRC, PFKFB3, HAPSTR1, EEF2, NKD1, BORCS5, CRLF1, EXOC8, LRRIQ1, ATP7B, ADAM22, MOCS1, PRKCSH, PDZD7, MAPRE3, TRIB1, BRS3, FRRS1, CHORDC1, REEP6, ZC3H10, IRGM, ETV4, TMOD2,
INPP5K, DNAJC6, CPVL, SMIM10L2B, TMEM74, TXNDC16, PAMR1, SDC4, RETSAT, PLA2G4A, ELOF1, SPATA17, PLA2G7, RTN2, S1PR1, DHRS2, ZNF691, PLSCR4, IGSF8, LIPH, SPTLC2, DGAT1, VASN, NFASC, RNF144B,
BBS10, CHST2, GAREM1, CLCN4, TMOD1, KCNK13, VAT1, CCNI, PPL, AHCYL2, DKK3, GRAMD1C, POU3F2, LZTS1, RSU1, C17orf114, SIRT2, KHK, KCTD17, SAMD9, SERPINI1, SH3GLB2, MARCHF2, CX3CL1, TNFSF9,
KLHL25, HADHA, EPHA3, C7orf57, EFNB2, CHMP1B, MFSD12, MAN1A1, ETHE1, GABRB2, SNCB, CREBRF, SUCO, SYT12, DNER, NGFR, ABTB3, TRIM2, PKNOX2, RAB5C, CLBA1, SCAMP2, ATP6V0A1, CPEB4, INSR,
CDK2AP2, SLC2A4, SEMA7A, BCL2L11, RFPL4A, SYT5, MACO1, MBOAT2, RNF122, SLC12A2, PIM2, CCS, HTR2C, HSD11B1L, CLCN3, FAM234B, CYP2J2, GLRB, SNX29, UNC13A, TMEM41A, ACBD4, ABLIM1, BCL6, TSPAN5,
TGFBR3, SLC38A1, TREM1, TFIP11, TBC1D20, AGFG2, SLC2A3, TRAFD1, TDRD6, DNAAF11, NDRG3, C18orf32, ZNF540, PMEL, ITPR1, DISP3, LCK, MYCBP2, SAMHD1, CYP4F22, DNM1, ALDH1A1, PGRMC2, TMEM170B, ATOX1,
CDK5R2, CEND1, BBS9, TRIM9, TMC6, INHBE, SYT14, SQSTM1, NATD1, GSN, TBCEL, KLHDC8A, CORO1A, PPM1L, MPST, SMOX, SLC7A5, IER2, HAP1, KIAA0319, MTMR14, SEL1L3, TMED8, VGF, TENT5B,
FKBP1B, AKAIN1, GPR137B, EID3, MKNK1, GPS2, RASSF4, OGFRL1, CAPN11, CDKN2D, SLC4A11, GSTM2, HOXA1, RTN3, GSTM4, PAG1, SCAMP5, ADIPOR2, FAM117A, LRP6, DISP2, SCPEP1, AMBN, PPARGC1A, CALCOCO1,
ADGRB3, EPAS1, SLC48A1, TCN2, TTC17, HBG2, SFMBT2, VPS37D, MYL1, JAG1, MACIR, DMD, BCAS3, MAPRE2, PAIP2B, ACTG1, QSOX1, BSG, SCGB1D1, HSPB8, C1orf74, WFS1, CITED2, SYT2, WNT6,
SPATA2L, SCG2, NMRK1, OSGIN1, CCDC87, KCNH6, ATP8A1, HES7, MGST3, RALGAPA2, CPM, NBPF3, EHD1, FAM110B, IER3, EIF3C, EDA, ATG2B, SCAND3, TMEM25, RELL2, WASF3, MAML3, ANKZF1, MANBA,
SLC27A4, LDHD, AKT3, IFT80, XPR1, EFHC1, HID1, CALY, FAM171B, ZNF260, CPE, ZER1, EXT1, PTPRH, CLASP1, GIPC1, HLA-DMB, APH1B, RUNDC3A, FYN, EPB41L4B, IHH, PTPRE, IL1RAP, HEBP1,
KIFAP3, HPGD, PHOSPHO1, SYT7, STARD5, H2BC21, CASP9, ALDH6A1, CDPF1, HPCAL1, ATP13A2, ZFP36, LRRC8E, SHD, EFNA3, ARMH4, FUCA1, CLU, ENTPD7, ZNF324, C11orf71, NAP1L2, AMN1, CALB2, NSFL1C,
ERP44, TPST2, TMEM198, THEMIS2, PPIL6, NUDT18, SLC7A7, SYNGR2, ST3GAL5, ENPP2, CYP4F11, ARL4C, GAN, TINAGL1, HIP1R, CDC37, DLL3, ANKRD42, ROPN1L, RIMS3, A4GALT, TXNIP, FBXL2, CDH15, CERS4,
SENP2, CTSF, RXFP4, FOS, ETV3, MLF1, PLAT, HMOX1

Down-regulated or lower (448):
ABHD11 ACLY ACOT11 AFG1L AHCTF1 AJUBA AKIRIN1 ANAPC16 ANAPC7 ANGPTL2 ANLN ANP32E ANXA8L1 AP3M1 APCDD1L ARFGEF1 ARL16 ARR3 ATAD2 ATF7 ATRIP AUNIP B3GALT6 BACC1 BCCIP
BCLAF1 BCS1L BLM BMAL2 BRCA1 BRCC3 BRD8 BRD9 BRIP1 BRIX1 BUB1 BUB1B BUD13 CAMKK2 CAPN2 CCDC171 CCDC34 CCP110 CD2AP CDC5L CDCA2 CDK1 CDK6 CENPA CENPI
CENPK CENPN CENPO CENPP CENPU CEP192 CEP43 CEP55 CEP78 CHIC1 CHTOP CIP2A CKAP2L CLCC1 CLINT1 COA7 COQ2 CPSF6 CSNK2A2 CTBP1 CTHRC1 CTPS1 CUL1 CUL4A CUL4B
CZIB DBF4 DCBLD2 DCPS DCTPP1 DDI2 DDX46 DDX56 DEK DHFR DHRS3 DHTKD1 DHX15 DHX35 DHX9 DIAPH3 DKC1 DLGAP5 DNAJB12 DNAJC17 DNAJC7 DOCK2 DSN1 DTL DZIP3
ECT2 EDIL3 EIF4ENIF1 EIF4G2 ELK4 ELOVL6 EMP2 EOGT EPC2 EPOP EPS15 ERCC6L ERI2 ERO1A EXO1 EXOSC10 EXOSC2 EXOSC8 EXOSC9 EZH2 FAM111B FAM20B FAM217B FANCB FANCD2
FANCI FARS2 FEN1 FKBP4 FLVCR1 FSAF1 FSTL1 FUBP1 G2E3 GALNT5 GATA6 GFRA1 GGNBP2 GINS2 GMDS GNB4 GOLGA1 GPBP1 GPR152 GTF2H3 HAGHL HAUS1 HAUS2 HAUS7 HAUS8
HELLS HERC6 HERPUD2 HMGB2 HMGCS1 HMGXB4 HMMR HNRNPA0 HNRNPA3 HNRNPDL HNRNPH1 HRAS IMMT IPO7 IQCB1 IQGAP1 ITFG2 ITGB3BP ITGBL1 IVNS1ABP JHY JKAMP JPT2 KDM1A KIF14
KIF18A KIF20B KIF22 KIF23 KIF24 KIF2A KIF4A KIF5B KLF11 KMT5B KNTC1 KPNA2 KRTAP4-1 L3MBTL2 LAS1L LIMA1 LIN54 LPXN LRIF1 LRRC10 LTV1 LUC7L2 LZIC MAGED2 MAGOHB
MAPRE1 MASTL MATR3 MCM10 MCRIP1 MIS18A MIS18BP1 MLH1 MLKL MMP12 MMS22L MPHOSPH9 MRGBP MSH3 MTBP MTFR2 MTMR4 MTRR MUSK N4BP2 NAA15 NAP1L4 NASP NCAPG NCAPG2
NEDD4 NEURL1B NHLRC2 NONO NR1D2 NR2C2 NRF1 NSUN2 NSUN4 NUDT4 NUF2 NUP153 NUP155 NUP205 NUP50 NUSAP1 NYAP2 OMP ORC6 OSR1 OTUD4 OXSR1 PAF1 PAICS PAN3
PANK4 PAPOLA PARP11 PARP4 PARP8 PARPBP PCBP2 PCYT2 PDCD5 PDS5A PHAF1 PHF14 PIGBOS1 PIMREG PITPNB PITX2 PKN2 PKNOX1 PLEKHA2 PLK4 POC1A POFUT1 POGK POGLUT1 POLA1
POLD1 POLD3 POLR2D PPIH PPIP5K2 PPP1R3E PPP4R3A PPP5C PRIM1 PRPF38A PRPF40A PRRG2 PTBP1 PTBP2 PTBP3 PTMA PTPN2 PTPRG QKI QSER1 RAB11FIP2 RAB22A RAB33B RABEPK RANBP1
RARRES1 RBBP8 RBFOX2 RBL1 RBM39 RBM8A REV1 RFC4 RGS12 RIMOC1 RMI2 RNASEH1 RPS6KA4 RRAD RRM1 RSBN1L RSRC1 RSRC2 RUFY2 SARM1 SENP3 SEPHS1 SERF1A SETDB2 SF3B1
SFMBT1 SFPQ SFXN1 SGO2 SHPRH SIX1 SIX4 SKA2 SKA3 SLBP SLC16A7 SLC16A9 SLC25A15 SLC25A34 SLC38A1 SLC43A3 SLF1 SLF2 SMARCA1 SMARCAD1 SMARCC1 SMARCE1 SMC1A SMC3 SMC4
SMG5 SMYD5 SNRPA1 SNRPG SNX15 SNX5 SOX11 SPAG5 SPC24 SPDL1 SRPRA SRSF10 SRSF2 SRSF3 SRSF6 SRSF7 SS18 SSRP1 STAT5B STBD1 STIL STK39 STX2 SVBP SYNC
TAB2 TACO1 TARDBP TBC1D31 TCF12 TCF19 TFDP1 THOC1 THUMPD1 THY1 TIA1 TIAL1 TK1 TLK1 TLK2 TMA16 TMEM237 TMEM44 TMEM97 TMPO TOP2A TPM1 TPM4 TPX2 TRAF5
TRAIP TROAP TRPA1 TSR1 TTC14 TTK TUBA1B TUBB TUBB6 U2SURP UBE2E3 UBE2V1 UBXN4 UNK USP46 VEZF1 VRK1 WBP11 WDFY1 WDHD1 WDR20 WDR45 WTAP XIAP XPO1
XPO4 XPO7 YWHAB YWHAH YY1 ZC3H7A ZCCHC9 ZFR ZHX1 ZNF254 ZNF273 ZNF33A ZNF43 ZNF486 ZNF503 ZNF519 ZNF521 ZNF675 ZNF738 ZNF76 ZNF888 ZNF93 ZWILCH

Set: GSE142210 11 V 6 PANOBINOSTAT HUMAN
Study: GSE142210
